MGS134 Human prim myoblast diff v undiff PMID 15336692
Homo sapiens, Enrichr library SysMyo Muscle Gene Sets

Study: PMID:15336692
Set type: genes differentially expressed in disease samples or models against controls
Resource: http://sys-myo.rhcloud.com/

Down-regulated or lower (61):
- ADAM29 (ADAM metallopeptidase domain 29)
- ADIRF (adipogenesis regulatory factor)
- BDKRB1 (bradykinin receptor B1)
- CALM1 (calmodulin 1)
- CALM2 (calmodulin 2)
- CALM3 (calmodulin 3)
- CARHSP1 (calcium regulated heat stable protein 1)
- CDKN3 (cyclin dependent kinase inhibitor 3)
- CKS2 (CDC28 protein kinase regulatory subunit 2)
- CLIC1 (CLIC family member 1)
- CRLF1 (cytokine receptor like factor 1)
- CRYAB (crystallin alpha B)
- DKK1 (dickkopf Wnt signaling pathway inhibitor 1)
- DTYMK (deoxythymidylate kinase)
- DUSP1CA2
- ECI2 (enoyl-CoA delta isomerase 2)
- EEF1A1 (eukaryotic translation elongation factor 1 alpha 1)
- FLG (filaggrin)
- H2AZ1 (H2A.Z variant histone 1)
- H3-3A (H3.3 histone A)
- H3-3B (H3.3 histone B)
- HAPLN1 (hyaluronan and proteoglycan link protein 1)
- HAS1 (hyaluronan synthase 1)
- HPX (hemopexin)
- HSP90AA1 (heat shock protein 90 alpha family class A member 1)
- HSPA5 (heat shock protein family A (Hsp70) member 5)
- ID1 (inhibitor of DNA binding 1)
- ID3 (inhibitor of DNA binding 3)
- IGFBP3 (insulin like growth factor binding protein 3)
- KIF14 (kinesin family member 14)
- LY6K (lymphocyte antigen 6 family member K)
- MCM6 (minichromosome maintenance complex component 6)
- MELK (maternal embryonic leucine zipper kinase)
- MT1L (metallothionein 1L (pseudogene))
- MYF5 (myogenic factor 5)
- NCAPG2 (non-SMC condensin II complex subunit G2)
- NQO1 (NAD(P)H quinone dehydrogenase 1)
- OSTF1 (osteoclast stimulating factor 1)
- PBK (PDZ binding kinase)
- PGK1 (phosphoglycerate kinase 1)
- PODXL (podocalyxin like)
- PRC1 (protein regulator of cytokinesis 1)
- PRDX3 (peroxiredoxin 3)
- PTMA (prothymosin alpha)
- PTTG1 (PTTG1 regulator of sister chromatid separation, securin)
- PTX3 (pentraxin 3)
- RAC1 (Rac family small GTPase 1)
- RGS4 (regulator of G protein signaling 4)
- RP4-604K5.1
- RPL4 (ribosomal protein L4)
- S100A4 (S100 calcium binding protein A4)
- SLC16A3 (solute carrier family 16 member 3)
- SLC8A1 (solute carrier family 8 member A1)
- TAX1BP3 (Tax1 binding protein 3)
- TGFBI (transforming growth factor beta induced)
- TM4SF1 (transmembrane 4 L six family member 1)
- TMSB15A (thymosin beta 15A)
- TMSB15B (thymosin beta 15B)
- TRH (thyrotropin releasing hormone)
- VEGFC (vascular endothelial growth factor C)
- YWHAQ (tyrosine 3-monooxygenase/tryptophan 5-monooxygenase activation protein theta)
